Organism: Homo sapiens
Source: Harmonizome dataset Tahoe Therapeutics Tahoe 100M Perturbation Atlas
Set type: drug perturbation
Association: gene-drug perturbation associations by differential expression of gene following drug perturbation
Measurement: gene expression by RNA-seq

Increased expression (100):
FLNB, POTEF, NFATC2, MACF1, DOCK5, MSN, PALM2AKAP2, CD44, APLP2, BCL2L1, EZR, MYO10, DDX60L, NDRG1, ASPH, DOCK4, RICTOR, MBNL2, GPRC5A, PTK2, NRG1, RASAL2, ARHGAP29, EPHA2, PCDH1,
SIK3, HSPG2, PPFIBP1, ITCH, ESYT2, ANKRD28, FOSL1, ITGA2, PODXL, MAP4K4, TGM2, HSD17B2, SLCO4A1, SMAD3, RIN2, EEF2, TPM3, CEP170, NAMPT, DOCK9, EFHD2, FCHSD2, FOXO1, LRRC8C, HIVEP2,
JMJD1C, ANO6, SPTBN1, DCBLD2, AMOTL1, FAM107B, TBC1D8, YBX3, MYH9, LAMA5, THSD4, RFX2, ARRDC3, CEMIP, ITSN1, MGAT5, ITGB4, SLTM, ASAP1, ASAP2, RAPGEF2, MPRIP, TRIO, RPL21, CENPF,
TXNIP, APP, EXOC6B, CRIM1, ETS1, RTN4, IGF2BP2, PHLDA1, JAG1, KDM6A, ITGA6, PDLIM1, SRGAP1, FN1, EHBP1, EFNA5, EMP1, ANTXR2, NF1, KLF7, KCNK1, METTL15, SIPA1L3, ALDH3A1, GRAMD1B

Decreased expression (100):
- TIMP3 (TIMP metallopeptidase inhibitor 3)
- CD55 (CD55 molecule (Cromer blood group))
- HSPA5 (heat shock protein family A (Hsp70) member 5)
- TPT1 (tumor protein, translationally-controlled 1)
- IL1RAPL1 (interleukin 1 receptor accessory protein like 1)
- PTMA (prothymosin alpha)
- AHNAK (AHNAK nucleoprotein)
- HSP90B1 (heat shock protein 90 beta family member 1)
- ENO1 (enolase 1)
- RPS8 (ribosomal protein S8)
- ABI3BP (ABI family member 3 binding protein)
- RPS25 (ribosomal protein S25)
- HLA-B (major histocompatibility complex, class I, B)
- RPS24 (ribosomal protein S24)
- EPB41L1 (erythrocyte membrane protein band 4.1 like 1)
- HM13 (histocompatibility minor 13)
- RPS13 (ribosomal protein S13)
- VCL (vinculin)
- CANX (calnexin)
- SQSTM1 (sequestosome 1)
- MTSS1 (MTSS I-BAR domain containing 1)
- INTS6 (integrator complex subunit 6)
- PALLD (palladin, cytoskeletal associated protein)
- RPL37 (ribosomal protein L37)
- ATP1B1 (ATPase Na+/K+ transporting subunit beta 1)
- EIF2S2 (eukaryotic translation initiation factor 2 subunit beta)
- CAV1 (caveolin 1)
- HLA-E (major histocompatibility complex, class I, E)
- RPL11 (ribosomal protein L11)
- B2M (beta-2-microglobulin)
- RPLP1 (ribosomal protein lateral stalk subunit P1)
- GNAS (GNAS complex locus)
- H1-0 (H1.0 linker histone)
- PRSS23 (serine protease 23)
- RPL31 (ribosomal protein L31)
- RPS3 (ribosomal protein S3)
- KLF5 (KLF transcription factor 5)
- RPL23 (ribosomal protein L23)
- RPL35A (ribosomal protein L35a)
- SAMD9 (sterile alpha motif domain containing 9)
- S100A10 (S100 calcium binding protein A10)
- RPLP2 (ribosomal protein lateral stalk subunit P2)
- TMSB4X (thymosin beta 4 X-linked)
- CD9 (CD9 molecule)
- RPL26 (ribosomal protein L26)
- RPS21 (ribosomal protein S21)
- FTL (ferritin light chain)
- GNB1 (G protein subunit beta 1)
- AOPEP (aminopeptidase O (putative))
- RPL27A (ribosomal protein L27a)
- RPS27A (ribosomal protein S27a)
- IARS1 (isoleucyl-tRNA synthetase 1)
- SLC5A3 (solute carrier family 5 member 3)
- IFITM1 (interferon induced transmembrane protein 1)
- UBE2H (ubiquitin conjugating enzyme E2 H)
- ZMYND8 (zinc finger MYND-type containing 8)
- CALB1 (calbindin 1)
- GAPDH (glyceraldehyde-3-phosphate dehydrogenase)
- IFI6 (interferon alpha inducible protein 6)
- FTH1 (ferritin heavy chain 1)
- NAP1L1 (nucleosome assembly protein 1 like 1)
- RPL34 (ribosomal protein L34)
- CAVIN1 (caveolae associated protein 1)
- SCD (stearoyl-CoA desaturase)
- RPS27 (ribosomal protein S27)
- KIAA1217 (KIAA1217)
- KCNMA1 (potassium calcium-activated channel subfamily M alpha 1)
- RPL7A (ribosomal protein L7a)
- RPS6 (ribosomal protein S6)
- FNIP1 (folliculin interacting protein 1)
- HSP90AB1 (heat shock protein 90 alpha family class B member 1)
- MEGF6 (multiple EGF like domains 6)
- IFI16 (interferon gamma inducible protein 16)
- RSF1 (remodeling and spacing factor 1)
- ZRANB2 (zinc finger RANBP2-type containing 2)
- MTAP (methylthioadenosine phosphorylase)
- SEC31A (SEC31 homolog A, COPII component)
- ARPC2 (actin related protein 2/3 complex subunit 2)
- ARF1 (ARF GTPase 1)
- ZNFX1 (zinc finger NFX1-type containing 1)
- DSG2 (desmoglein 2)
- GARS1 (glycyl-tRNA synthetase 1)
- DOK5 (docking protein 5)
- KDM3A (lysine demethylase 3A)
- HERC4 (HECT and RLD domain containing E3 ubiquitin protein ligase 4)
- RPL30 (ribosomal protein L30)
- VDAC1 (voltage dependent anion channel 1)
- RPL12 (ribosomal protein L12)
- BZW1 (basic leucine zipper and W2 domains 1)
- ST13 (ST13 Hsp70 interacting protein)
- UBC (ubiquitin C)
- RPS19 (ribosomal protein S19)
- CLIC4 (CLIC family member 4)
- DHRS3 (dehydrogenase/reductase 3)
- RPS29 (ribosomal protein S29)
- SOD2 (superoxide dismutase 2)
- SPINK5 (serine peptidase inhibitor Kazal type 5)
- MECOM (MDS1 and EVI1 complex locus)
- RPL19 (ribosomal protein L19)
- TMBIM1 (transmembrane BAX inhibitor motif containing 1)

Gene list: Vemurafenib_Hs 766T
Vemurafenib perturbation in Hs 766T cell line (Tahoe Therapeutics)
